CPC012 PHH 24H-BRD-K08307026-10.0
Homo sapiens, Enrichr library LINCS L1000 Chem Pert

Set type: genes differentially expressed after treatment with a drug or compound
Resource: https://clue.io/

Up-regulated or higher (51):
BACE1, AMDHD2, BIRC2, DENR, CDKN2D, KCNJ12, PSIP1, HERC6, FAIM, NKAPD1, EIF4EBP1, ASMTL, COLGALT2, DNAH6, SLC5A6, KCNJ3, PSMB8, ABCA4, CEP72, PTK2B, PAX4, APOE, PRY, ADH5, FLJ42627,
SPAG7, PGM5, AKT1, CETN1, PECR, ARHGAP22, PLCE1, GTF2H3, HEMK1, CLEC4A, ATP2B1, ACSBG1, SLC2A6, TANK, BCR, GHR, GRN, NOSIP, ARHGAP19, KLHDC8A, EDDM3B, EPS8L2, EZH2, CAP2, BBS4,
CARMIL1

Down-regulated or lower (27):
NRTN, GNPDA1, CALM3, GABBR1, CNOT4, NRSN2, DPT, CETN3, FXYD5, CDK1, COX7B, ABHD2, DNAJB2, CTTN, KNOP1, CASKIN2, COX7A2, TOX4, PTPRCAP, APRT, CACYBP, PVR, EML3, CBFA2T2, CENPC,
HFE, ETF1
